# CPC005 HA1E 24H-metergoline-10.0

Organism: Homo sapiens
Source: Enrichr library LINCS L1000 Chem Pert
Set type: genes differentially expressed after treatment with a drug or compound
Resource: https://clue.io/

Up-regulated or higher (58):
ABL1 ACSF2 APOE ARHGAP12 ARHGAP28 BATF BID BTNL2 CA12 CACYBP CAPN7 CASP6 CBFA2T2 CDK2 CDK2AP1 CDS2 CFAP45 CHRDL1 CHRND CHTOP CIZ1 CLCN7 CLPX CLTA COPS6
CR2 CRISP3 CRK DBI DLGAP1 DLGAP4 DNAJC9 DTL DYNLT3 EP400 EPRS1 GATA3 GHR GMNN GNB5 GPR12 GTF2E2 HFE HNRNPDL IFT122 KANSL1L MOG MSH6 NAXD NOTCH1
OR10J1 P2RY13 PMAIP1 PTK2B PTPRF RPL39L ZNF821 ZNF83

Down-regulated or lower (26):
ABHD2, ACKR4, ANXA11, ARHGAP35, BAMBI, BCR, BIRC3, BTN2A2, C13ORF41, CCDC81, COLGALT2, CTRB2, DCTN5, EIF2S2, EIF4E2, ESS2, FMO2, GPX3, HCG4B, KCTD5, MCFD2, NOLC1, RETREG2, REX1BD, STAMBP,
XBP1
